NR2F1 knockdown 96h HT29
Homo sapiens, Enrichr library L1000 Kinase and GPCR Perturbations

Set type: genes differentially expressed after knockdown, knockout, mutation or overexpression of the named gene
Resource: https://clue.io/

Up-regulated or higher (300):
AANAT, ABCG5, ABHD8, ACTL7B, ADAM29, ADARB2, ADORA1, ADPRM, AHI1, ALDH1A2, ARHGEF10, ARMH3, ASIC2, ATP12A, BAIAP2, BFSP2, C22orf31, C2orf42, CACNA1E, CACNA1G, CACNA1I, CACNG2, CASS4, CCDC40, CCDC57,
CCDC92, CCL24, CCSER2, CCZ1, CDK13, CDK5R1, CDKL3, CDKL5, CDKN1A, CDKN2A-AS1, CFAP410, CFAP74, CHKA, CHMP6, CHRNA10, CHTOP, CINP, CNDP2, COLQ, COPB2, CORIN, CPNE6, CRHR2, CRYBA4, CT55,
CUL5, CYP2U1, CYRIB, DAB1, DAPK2, DCAF13, DCAKD, DCHS2, DDIT4, DDR1-DT, DDX49, DKFZP434C153, DNAH17, DOT1L, DPF3, DPY19L1, DRD4, DTNB, DYRK1A, EDEM1, ERCC8, F2RL2, F2RL3, FAM224A, FAM76A,
FAT1, FBXL8, FBXO24, FES, FEZ2, FEZF2, FGF21, FGF22, FGFR2, FLJ11292, FOXD2, FOXD3, FUS, FZD8, GAA, GABRA3, GABRQ, GADD45A, GADD45GIP1, GCGR, GCNT4, GEMIN7, GET1, GGPS1, GNG13,
GNL3LP1, GP5, GPR3, GPR75, GRAP, GRM1, GRM4, GRM7, GTF2A1, GZMM, H1-1, H2BC11, H2BC15, H2BC21, H2BC3, H3C1, H4C7, H6PD, HAPLN2, HCRT, HGC6.3, HHAT, HLA-DRB4, HOXA11, HOXA5,
HS3ST3B1, HSF2BP, IDUA, IFNA2, IFNA6, IFT54, IGLV6-57, IGSF9B, IL4, IL5RA, INSIG1, ITGB5, IZUMO4, JHY, KCNA6, KDM5B, KIR3DX1, KLHL9, KLK15, LAMB4, LARGE1, LATS1, LHX5, LOC100130741, LOC100131532,
LOC100507284, LOC282997, LPP, LRIT1, LYRM9, MAG, MAML3, MAP2K5, MAPK4, MAPK8IP3, MASP2, MBL1P, MCFD2, MGAT5, MIP, MKRN3, MMP1, MMP26, MOG, MPPED1, MSX2, MYOD1, NAALADL1, NAGLU, NEUROD2,
NEUROG1, NF1, NFKBIL1, NIPAL3, NKX2-8, NKX6-1, NOC4L, NOS3, NPC1, OPRL1, OR1F2P, OR7C1, OTUD7B, P4HA2, PCDH11X, PCDHA5, PDE11A, PDZD7, PEX16, PFDN1, PHF24, PHF7, PHLPP1, PIGT, PIWIL2,
PLSCR2, POLD4, POU3F3, PPIEL, PPP4R2, PPWD1, PRPS1L1, PRY, PSMB1, PUS1, PYGO1, QTGAL, RAB27B, RBMXL2, REPS1, RNMT, RPA4, RPL23, RPS19, RPS6, RUSF1, RXFP3, S100A5, SAA4, SIGLEC8,
SIRT5, SIVA1, SLC1A4, SLC24A1, SLC26A1, SLC35H1, SMARCD2, SMOX, SMYD5, SOCS7, SOX1, SOX4, SPATA31C2, SPRY4, SRF, SSUH2, ST3GAL5, SUPT20H, SYMPK, SYNJ2, TACR1, TAF7, TAOK2, TBC1D2B, TBCD,
TBL1Y, TBX2, TBX5, TCP11L1, TEX13B, TF, THOC5, THPO, TIAM1, TIMM10, TLE6, TLX1, TMEM50A, TNNI3K, TNP1, TNP2, TNXB, TRPV5, TSC22D3, TSPAN2, TSPAN4, TTLL5, TTTY14, TULP1, TULP2,
UBE3C, UBQLN3, UCN, ULBP1, URB1, USP19, VCX2, VENTXP1, VPS11, VPS53, WNT1, WSCD2, ZCWPW1, ZDHHC17, ZFR2, ZMYM5, ZNF3, ZNF335, ZNF516, ZNF609, ZNF614, ZNF669, ZNF778, ZNF821, ZNF839

Down-regulated or lower (300):
PCBP2, NTN3, B3GALT5, EXTL3, MED25, PDE1B, ITGA2B, RPL9, PCBD1, CDCA8, OR3A1, FTL, TFDP3, MCM5, CHRNB3, OR5I1, MASP1, TNFRSF21, POLR3B, BRS3, DSCR4, DNM1L, RAD52, NSD3, SIPA1L3,
TRPC7, RPS23, MLYCD, PARVB, TMA7, MIR600HG, RPE, NEUROD4, CC2D2B, ZNF132, PRKAA2, CFAP70, LRRC19, PRDM11, DUSP26, AURKA, LRRC42, ZNHIT2, RBMY2FP, TAAR2, RPS4X, EPCIP, AVP, LOC57399, ACLY,
INSL5, DDX23, ERC1, LCAT, GON4L, WDR48, KDM4D, IGHG1, DRD1, ALDH1B1, ZNF205-AS1, AKAP6, JMJD4, SNTB2, WWC2, ZNF460, COX10, INKA2, WNT6, RPL7A, EEF1A1, DDO, GPR25, RPS3A, RPL41,
KLHL1, RPL37, LOC100507009, RFC1, NCOA2, GARNL3, RPS20, COG2, TROAP, WNT8B, SSX7, DCLRE1B, KCNC4, TAS2R7, RPS13, RPS27, ADAMTS20, MTHFD1, AOC4P, RPL39, TIMM50, HTR4, ACVR1B, TLL2, GPRIN2,
LCOR, TAS2R4, GRIN1, TBR1, TXLNA, RPS24, ZNF35, NACA, DLGAP2, PCDHGA9, KRT35, RPL32, GUCA1B, RPS18, MOGAT2, RPS12, LPCAT3, THNSL1, ELP1, ARHGAP1, DRD2, RPL27, PWP2, FGF23, TECTA,
NCLN, TBCE, ADD2, NPHP1, MYO19, LINC02249, ZNF484, TOP3A, AKAP8L, SEMA6D, DYRK1B, ZNF324, NUDT7, NRIP1, SACM1L, BCO1, LRRN2, RGSL1, NPEPPS, POLRMT, ZNF518A, LOC400084, ZNF471, PYHIN1, RPS15,
BEST2, PARG, NPLOC4, PML, E2F4, RPLP0, ATP2B3, FOXN3-AS2, SPR, CASP3, ADCYAP1R1, LAMA1, PAK4, RRP1B, CYB561, METTL17, PGLYRP4, ZBTB39, RPL7, KRT38, ZNF142, METTL8, PSME2, FBXO28, MYCBP,
ADRA2B, TERT, SLC19A1, AKAP5, HCG26, PRDM9, CCDC134, B3GALNT1, EPB41, MINDY2, MROH9, GRIA4, FOXE3, KIAA0087, PHLPP2, TDRD1, CYBB, KRIT1, DENND2D, NACA4P, RAD51, NR2E3, KIF20B, TRAIP, SUV39H1,
HSD17B10, RPL19, RARB, NHEJ1, KIF25-AS1, NUDC, FEN1, KRT33B, ACTG1, TUBA8, GSK3A, SLC11A2, HERC3, ARL4D, DCLK2, ZBTB40, PLA2G15, MRPL20, IFIH1, UBE2L3, POLR3F, CDKL1, STARD7, HGH1, CDK2,
BTN3A3, OR12D3, HCG4B, PLCL2, TRAP1, NIT1, PARP1, RPL21, PRO2012, RPL30, ASB8, USP22, TMEM109, VPS50, LYZL6, NAA11, TP53BP2, SLC35A1, MTMR3, SLC17A1, SLC11A1, CDC25B, LINC00474, ZNF576, H4C6,
LAP3, RPL10, CSNK1G1, RAD51D, BLCAP, BPNT1, MCM3AP, ATG10, CRYGB, STK25, ADCY9, RPLP1, OXSR1, DUS2, MC2R, EFNA2, JAK2, LRRC37BP1, PARP2, ZNF507, ECH1, RPS15A, MIA2, CHD4, MTHFD2,
TIMELESS, ABCF2, ATXN8OS, RPUSD2, FAM66D, RPL23A, ZNF384, CDC20, CASC3, CD320, RIDA, ABCF1, ACTR8, NHERF4, RIF1, RPSA, NEU3, RERE, FOXM1, DYNLT3, CIITA, AGRP, SBSPON, IPO9, MBD4
